Gene list: RREB1
Organism: Homo sapiens
Source: Harmonizome dataset CM4AI KOLF21J CRISPRi Gene Perturbation Atlas
Set type: gene perturbation
Association: gene-gene perturbation associations by differential expression of gene A following perturbation of gene B
Measurement: gene expression by RNA-seq
ras responsive element binding protein 1. The protein encoded by this gene is a zinc finger transcription factor that binds to RAS-responsive elements (RREs) of gene promoters. It has been shown that the calcitonin gene promoter contains an RRE and that the encoded protein binds there and increases expression of calcitonin, which may be involved in Ras/Raf-mediated cell differentiation. Multiple transcript variants encoding several different isoforms have been found for this gene. [provided by RefSeq, Dec 2009] (NCBI Entrez Gene Database, 6239)

Increased expression (295):
UPK3B, GAD1, AKR1D1, DGKI, ERAP2, THPO, CHTF8, CD226, PASD1, NEUROD2, ITIH6, CYP2F1, SLC37A2, VSX1, TMPRSS11D, TRPC5OS, MPL, BMP5, HHEX, RHOXF2, NXPE1, FCGR2B, CACNA1S, RNF113B, KLRF1,
FAP, LOC107986837, PXT1, POTEJ, ADGRF5, ABCA10, C9orf50, TICAM1, ABCD2, MMEL1, PPP1R3A, NANOS2, BPIFC, IFNK, TMPRSS13, TMPRSS12, FCAR, CIB4, LSP1, PDE6C, CELF3, GSX2, NRAP, LIPH, CCL5,
GJB3, SIGLECL1, KCNJ1, DSG4, PDE7B, RIMBP2, UNC13C, OR52A5, OR4F17, UGT1A8, GLUD2, EPPIN, BTLA, TMEM151A, SCN2B, SOX14, SLC26A4, LYVE1, MAP3K7CL, ADGB, DNAJC5B, BAAT, NYAP2, TNFRSF4, C3orf22,
CD69, CRH, FMN2, AKR7L, CD300A, OLIG1, BATF, OPRL1, GABRA6, DIRAS2, MS4A4A, ZNF492, TRIM77, ACVRL1, INSRR, NPFFR1, PPP1R14D, PPP1R2B, THBD, EMILIN1, EGR3, SIRPG, CWH43, PTPN20, LORICRIN,
CCDC9B, ZNF524, H3-5, ALDOB, NIPAL4, SFTPA2, SPATS1, SLC7A13, NFIX, MAGEE2, GOLGA6L7, AICDA, ITGB2, CCN6, GCGR, TRIM7, TMEM225B, IHO1, C20orf204, CPNE8-AS1, LINC02268, COXFA4L2, FCER1G, PSG9, GSTT4,
CBLIF, CD200R1, SPATA46, GSTA1, VAV1, DLX2, CTSS, NCR3, WDR97, TCEA3, TPSB2, TAS1R2, MYPN, WDR64, CNTF, SMPX, NEURL3, OXGR1, CXCL14, PROX2, KCNK3, KCND3, GPR85, OR3A1, HNF1B,
GATA1, ABCA9, CCR8, HTR3B, C15orf62, SLC2A5, MLN, CYP2A6, GCOM1, GLOD5, ADAM2, CCDC42, KY, GOLGA6C, GOLGA6B, PRM1, CLRN2, CRYBB3, POF1B, PKD2L1, CAPN9, TNF, ADGRA1, ROPN1B, ARR3,
GLT1D1, SULF1, USP32, OR56A1, CCDC171, TNFRSF11B, PLEKHD1, VWC2, DTL, HPCAL4, PDE3A, CTNNA2, MAP2, NOVA2, ITPRIP, ONECUT1, CFP, S100A16, DNAI7, SHC1, SHOC1, CHTOP, STK16, LINGO2, DDAH1,
VAT1L, ATAD5, CISH, SPDYA, KPNA7, HRH1, INSL6, EFCAB9, ABCG4, CAGE1, LRRC63, FAM78B, RAP1B, FRMD4A, ADGRB1, NUFIP2, ATP1A3, NRXN2, NSMCE2, GRIK4, SLC8A1, CFLAR, CABCOCO1, ZNF892, LCK,
GAREM1, HEY2, MXRA8, FMO3, TTC9B, LSAMP, EEA1, SERINC1, OXCT2, LRRC66, DYNC2I2, CACNG8, BCL2L15, SNRNP35, SEC22A, SMYD4, PLPP3, PRKACB, PRMT2IP, MBOAT2, VCAN, RAB3B, CABYR, EPB41L4A, PRRG2,
BEX2, KLF11, RAB6B, NEK3, ATCAY, IFNAR1, CALN1, C9orf72, DACH1, COL23A1, SNAP47, VAMP7, NPFFR2, MEMO1, RABAC1, ENDOD1, NRXN3, HS6ST3, LIN7A, TENM2, IDS, NEGR1, TRNP1, LRCH2, SPATS2L,
HECW1, APC2, ARL13B, SLC75A1, FCGBP, EDC3, CDH11, PLPBP, AMOTL2, KCND2, EFHD2, SLC25A53, ZNF136, GOLPH3L, H2BC7, SMIM1, SH3YL1, CARD11, PHKB, MCCC2

Decreased expression (130):
- NFAM1 (NFAT activating protein with ITAM motif 1)
- TRAF3IP3 (TRAF3 interacting protein 3)
- PADI1 (peptidyl arginine deiminase 1)
- PTPN7 (protein tyrosine phosphatase non-receptor type 7)
- OSTN (osteocrin)
- ROM1 (retinal outer segment membrane protein 1)
- GBA3 (glucosylceramidase beta 3 (gene/pseudogene))
- DES (desmin)
- STAB1 (stabilin 1)
- CNTN6 (contactin 6)
- EPHB3 (EPH receptor B3)
- IL18R1 (interleukin 18 receptor 1)
- IZUMO4 (IZUMO family member 4)
- ACTL8 (actin like 8)
- C1orf162 (chromosome 1 open reading frame 162)
- S100A2 (S100 calcium binding protein A2)
- NPIPA3 (nuclear pore complex interacting protein family member A3)
- ARHGEF38 (Rho guanine nucleotide exchange factor 38)
- MTMR11 (myotubularin related protein 11)
- ITGB1BP2 (integrin subunit beta 1 binding protein 2)
- SHOX2 (SHOX homeobox 2)
- SLC7A9 (solute carrier family 7 member 9)
- UBXN10 (UBX domain protein 10)
- CFAP206 (cilia and flagella associated protein 206)
- TERB1 (telomere repeat binding bouquet formation protein 1)
- EGR2 (early growth response 2)
- PCDHA1 (protocadherin alpha 1)
- MAMDC4 (MAM domain containing 4)
- KRT222 (keratin 222)
- CFAP73 (cilia and flagella associated protein 73)
- ANKRD53 (ankyrin repeat domain 53)
- ANGPTL8 (angiopoietin like 8)
- ZC3H11C (zinc finger CCCH-type containing 11C)
- MMD2 (monocyte to macrophage differentiation associated 2)
- GNAS (GNAS complex locus)
- EIF4A3 (eukaryotic translation initiation factor 4A3)
- SLC67A1 (solute carrier family 67 member 1)
- IQCB1 (IQ motif containing B1)
- SSH3 (slingshot protein phosphatase 3)
- FANCL (FA complementation group L)
- RREB1 (ras responsive element binding protein 1)
- LAMTOR2 (late endosomal/lysosomal adaptor, MAPK and MTOR activator 2)
- TRIM68 (tripartite motif containing 68)
- SUGT1 (SGT1 assembly cochaperone of MIS12 kinetochore complex)
- TSLIG3B (tRNA splicing ligase complex subunit 3B)
- LLPH (LLP homolog, long-term synaptic facilitation factor)
- DNASE2 (deoxyribonuclease 2, lysosomal)
- RPS24 (ribosomal protein S24)
- SLC6A8 (solute carrier family 6 member 8)
- AMH (anti-Mullerian hormone)
- SPATA16 (spermatogenesis associated 16)
- GRM2 (glutamate metabotropic receptor 2)
- NBPF8 (NBPF member 8)
- PSMD1 (proteasome 26S subunit, non-ATPase 1)
- SNRPN (small nuclear ribonucleoprotein polypeptide N)
- GLYR1 (glyoxylate reductase 1 homolog)
- MROH7 (maestro heat like repeat family member 7)
- SLC2A8 (solute carrier family 2 member 8)
- POM121C (POM121 transmembrane nucleoporin C)
- RMND5B (required for meiotic nuclear division 5 homolog B)
- PURA (purine rich element binding protein A)
- DNMT3A (DNA methyltransferase 3 alpha)
- WRNIP1 (WRN helicase interacting protein 1)
- MRPL50 (mitochondrial ribosomal protein L50)
- BTBD7 (BTB domain containing 7)
- KIAA2012 (KIAA2012)
- MPZ (myelin protein zero)
- ELFN1 (extracellular leucine rich repeat and fibronectin type III domain containing 1)
- CAVIN3 (caveolae associated protein 3)
- TMSB10 (thymosin beta 10)
- EDC4 (enhancer of mRNA decapping 4)
- ACP3 (acid phosphatase 3)
- ADORA1 (adenosine A1 receptor)
- PRCD (photoreceptor disc component)
- LATS2 (large tumor suppressor kinase 2)
- ESPN (espin)
- STK38L (serine/threonine kinase 38 like)
- LINC02560 (long independently transcribed non-coding RNA 2560)
- SLC25A13 (solute carrier family 25 member 13)
- DDT (D-dopachrome tautomerase)
- ABHD5 (abhydrolase domain containing 5, lysophosphatidic acid acyltransferase)
- WASHC3 (WASH complex subunit 3)
- LAMTOR5 (late endosomal/lysosomal adaptor, MAPK and MTOR activator 5)
- SLC5A2 (solute carrier family 5 member 2)
- SECISBP2L (SECIS binding protein 2 like)
- MTNR1A (melatonin receptor 1A)
- WHRN (whirlin)
- CLCN1 (chloride voltage-gated channel 1)
- DGAT2 (diacylglycerol O-acyltransferase 2)
- ECE2 (endothelin converting enzyme 2)
- ZNF628 (zinc finger protein 628)
- MXD1 (MAX dimerization protein 1)
- NEU1 (neuraminidase 1)
- CCDC14 (coiled-coil domain containing 14)
- MRPL37 (mitochondrial ribosomal protein L37)
- CHCHD1 (coiled-coil-helix-coiled-coil-helix domain containing 1)
- UBE2D2 (ubiquitin conjugating enzyme E2 D2)
- FBXW12 (F-box and WD repeat domain containing 12)
- PHB2 (prohibitin 2)
- ASB16 (ankyrin repeat and SOCS box containing 16)
- GSR (glutathione-disulfide reductase)
- BUD31 (BUD31 spliceosome associated protein)
- PRDX1 (peroxiredoxin 1)
- LDB1 (LIM domain binding 1)
- MYBPC2 (myosin binding protein C2)
- KHDRBS3 (KH RNA binding domain containing, signal transduction associated 3)
- RPL23A (ribosomal protein L23a)
- LRRFIP2 (LRR binding FLII interacting protein 2)
- CENPF (centromere protein F)
- SLC25A10 (solute carrier family 25 member 10)
- LMO2 (LIM domain only 2)
- LOC124902694 (uncharacterized LOC124902694)
- ARAP2 (ArfGAP with RhoGAP domain, ankyrin repeat and PH domain 2)
- SLC39A8 (solute carrier family 39 member 8)
- CEMIP2 (cell migration inducing hyaluronidase 2)
- NOD1 (nucleotide binding oligomerization domain containing 1)
- WWC3 (WWC family member 3)
- TRIB2 (tribbles pseudokinase 2)
- POLR3H (RNA polymerase III subunit H)
- PSMD7 (proteasome 26S subunit, non-ATPase 7)
- DCAF13 (DDB1 and CUL4 associated factor 13)
- TP73 (tumor protein p73)
- ST13 (ST13 Hsp70 interacting protein)
- PRH1 (proline rich protein HaeIII subfamily 1)
- NME2 (NME/NM23 nucleoside diphosphate kinase 2)
- RPS6 (ribosomal protein S6)
- ZNF611 (zinc finger protein 611)
- CYCS (cytochrome c, somatic)
- SNX6 (sorting nexin 6)
- PSMB1 (proteasome 20S subunit beta 1)
